Organism: Mus musculus
Source: Enrichr library HDSigDB Mouse 2021
Set type: gene signatures collected for Huntington's disease research
Resource: https://www.hdinhd.org/

Genes (51):
- Adipor2 (adiponectin receptor 2)
- Rrp9 (ribosomal RNA processing 9, U3 small nucleolar RNA binding protein)
- Prmt8 (protein arginine N-methyltransferase 8)
- Ddx31 (DEAD/H box helicase 31)
- Utp6 (UTP6 small subunit processome component)
- Hspa1b (heat shock protein family A (Hsp70) member 1B)
- Pgls (6-phosphogluconolactonase)
- Minpp1 (multiple inositol polyphosphate histidine phosphatase 1)
- Pfkfb1 (6-phosphofructo-2-kinase/fructose-2,6-biphosphatase 1)
- Slc39a13 (solute carrier family 39 (metal ion transporter), member 13)
- Ada (adenosine deaminase)
- Polr1e (polymerase (RNA) I polypeptide E)
- Ypel5 (yippee like 5)
- Hspa2 (heat shock protein family A (Hsp70) member 2)
- Rpia (ribose 5-phosphate isomerase A)
- Gid4 (GID complex subunit 4, VID24 homolog)
- Dus1l (dihydrouridine synthase 1 like)
- Hspa4 (heat shock protein family A (Hsp70) member 4)
- Mapk7 (mitogen-activated protein kinase 7)
- Adipor1 (adiponectin receptor 1)
- Rras2 (RAS oncogene related 2)
- Sgk2 (serum/glucocorticoid regulated kinase 2)
- Tkfc (triokinase, FMN cyclase)
- Dnaja1 (DnaJ heat shock protein family (Hsp40) member A1)
- Slc39a7 (solute carrier family 39 (zinc transporter), member 7)
- Ddx5 (DEAD box helicase 5)
- Spo11 (SPO11 initiator of meiotic double stranded breaks)
- Pfkfb2 (6-phosphofructo-2-kinase/fructose-2,6-biphosphatase 2)
- Ypel3 (yippee like 3)
- Edf1 (endothelial differentiation-related factor 1)
- Pfkfb4 (6-phosphofructo-2-kinase/fructose-2,6-biphosphatase 4)
- Hspa8 (heat shock protein family A (Hsp70) member 8)
- Slc35f5 (solute carrier family 35, member F5)
- Gmip (Gem-interacting protein)
- Prmt1 (protein arginine N-methyltransferase 1)
- Hsph1 (heat shock 105kDa/110kDa protein 1)
- Pfkfb3 (6-phosphofructo-2-kinase/fructose-2,6-biphosphatase 3)
- Slc25a29 (solute carrier family 25 (mitochondrial carrier, palmitoylcarnitine transporter), member 29)
- Dnaja4 (DnaJ heat shock protein family (Hsp40) member A4)
- Ddx17 (DEAD box helicase 17)
- Ngdn (neuroguidin, EIF4E binding protein)
- Hikeshi (heat shock protein nuclear import factor)
- Idh2 (isocitrate dehydrogenase 2 (NADP+), mitochondrial)
- Idh1 (isocitrate dehydrogenase 1 (NADP+), soluble)
- Srxn1 (sulfiredoxin 1 homolog (S. cerevisiae))
- Hspa1l (heat shock protein 1-like)
- Hspa1a (heat shock protein family A (Hsp70) member 1A)
- Hspa4l (heat shock protein 4 like)
- Aatf (apoptosis antagonizing transcription factor)
- Taldo1 (transaldolase 1)
- Trmt11 (tRNA methyltransferase 11)

Set: Htt103Q Changed Genes In Yeast GSE18644
Study: GSE18644
